BRD-K95196255_-666_HA1E_6.0_h_10.0_um
Homo sapiens, Harmonizome dataset LINCS L1000 CMAP Signatures of Differentially Expressed Genes for Small Molecules

Set type: small molecule perturbation
Association: gene-small molecule associations by differential expression of gene following small molecule perturbation
Measurement: gene expression by L1000 assay

Increased expression (93):
1060P11.3, ADM, AK4, ALDOA, ALDOC, APOD, ARG1, BBX, BHLHE40, BNIP3, BNIP3L, BTG2, CASP7, CCNE2, CDKN1A, CDKN1C, CEBPB, CFH, COL9A3, CRLF1, CXCL8, DDHD2, DDIT4, DHRS2, DMTF1,
DUSP3, EGLN3, ENO2, ENPP4, ERO1A, FAM162A, FGFR3, FKBP5, GGH, GNAL, GOLGA8A, GPI, GPM6B, HAL, HERPUD1, HILPDA, HK2, HMOX1, IFI27, IFT25, KDM3A, KLF4, LGALS8, MAFF, MAP1LC3B,
MAP2K1, MEF2A, MT1M, MTHFD2, MXI1, NDRG1, P4HA1, P4HA2, PDE2A, PDK1, PELI1, PFKFB3, PGK1, PGM1, PLAGL1, PLLP, PLOD2, PMAIP1, PRDX4, RBM38, RNMT, RORA, S100P, SARAF, SAT1,
SIK1, SLC16A3, SLC1A4, SLC25A36, SLC2A1, SLC2A3, SLC30A1, SPAG4, STC2, TMEM45A, TNFRSF10B, TNIP1, TSC22D3, TSPYL2, TXNIP, VEGFA, VLDLR, ZNF395

Decreased expression (52):
- ACTN4 (actinin alpha 4)
- AMDHD2 (amidohydrolase domain containing 2)
- APP (amyloid beta precursor protein)
- AURKA (aurora kinase A)
- CCL2 (C-C motif chemokine ligand 2)
- CCN1 (cellular communication network factor 1)
- CCNA2 (cyclin A2)
- CD24 (CD24 molecule)
- CDC25B (cell division cycle 25B)
- CEP55 (centrosomal protein 55)
- COG4 (component of oligomeric golgi complex 4)
- COL3A1 (collagen type III alpha 1 chain)
- CRYAB (crystallin alpha B)
- CXCL1 (C-X-C motif chemokine ligand 1)
- CXCL13 (C-X-C motif chemokine ligand 13)
- DKK1 (dickkopf Wnt signaling pathway inhibitor 1)
- DKK3 (dickkopf Wnt signaling pathway inhibitor 3)
- DLGAP5 (DLG associated protein 5)
- EDN1 (endothelin 1)
- FBLN1 (fibulin 1)
- H2AC6 (H2A clustered histone 6)
- H2BC5 (H2B clustered histone 5)
- HDAC9 (histone deacetylase 9)
- HES1 (hes family bHLH transcription factor 1)
- HOXA10 (homeobox A10)
- HOXA5 (homeobox A5)
- HSD17B11 (hydroxysteroid 17-beta dehydrogenase 11)
- ID1 (inhibitor of DNA binding 1)
- IRS1 (insulin receptor substrate 1)
- MMP7 (matrix metallopeptidase 7)
- MRPS12 (mitochondrial ribosomal protein S12)
- MYOF (myoferlin)
- NMT2 (N-myristoyltransferase 2)
- NPM3 (nucleophosmin/nucleoplasmin 3)
- NRG1 (neuregulin 1)
- NRP1 (neuropilin 1)
- PDGFD (platelet derived growth factor D)
- POLR2L (RNA polymerase II, I and III subunit L)
- POSTN (periostin)
- RGS10 (regulator of G protein signaling 10)
- RRS1 (regulator of ribosome synthesis 1)
- S100A4 (S100 calcium binding protein A4)
- S100A8 (S100 calcium binding protein A8)
- SERPINB9 (serpin family B member 9)
- SOX4 (SRY-box transcription factor 4)
- SOX9 (SRY-box transcription factor 9)
- SRC (SRC proto-oncogene, non-receptor tyrosine kinase)
- STON1 (stonin 1)
- TFPI2 (tissue factor pathway inhibitor 2)
- TM4SF1 (transmembrane 4 L six family member 1)
- TNFRSF11B (TNF receptor superfamily member 11b)
- TOP2A (DNA topoisomerase II alpha)
